Set: Insoluble Proteins Enriched In Striatum Of 8 Wk R6/2 Mice Vs WT PMID29166617
Species: Homo sapiens
Database: Enrichr library HDSigDB Human 2021
Study: PMID:29166617
Set type: gene signatures collected for Huntington's disease research
Resource: https://www.hdinhd.org/

Genes (23):
- AIFM1 (apoptosis inducing factor mitochondria associated 1)
- ATP2B4 (ATPase plasma membrane Ca2+ transporting 4)
- BRD2 (bromodomain containing 2)
- BUD13 (BUD13 spliceosome associated protein)
- COL6A2 (collagen type VI alpha 2 chain)
- CPNE6 (copine 6)
- CSTF3 (cleavage stimulation factor subunit 3)
- CUL5 (cullin 5)
- JAKMIP3 (Janus kinase and microtubule interacting protein 3)
- LYST (lysosomal trafficking regulator)
- MAL2 (mal, T cell differentiation protein 2)
- MARS1 (methionyl-tRNA synthetase 1)
- MECP2 (methyl-CpG binding protein 2)
- MRAS (muscle RAS oncogene homolog)
- NCAM1 (neural cell adhesion molecule 1)
- PHF6 (PHD finger protein 6)
- PPFIA1 (PPFI scaffold protein A1)
- RPS18 (ribosomal protein S18)
- SNRNP200 (small nuclear ribonucleoprotein U5 subunit 200)
- SUGP2 (SURP and G-patch domain containing 2)
- TMEM43 (transmembrane protein 43)
- TRA2A (transformer 2 alpha homolog)
- ZNF638 (zinc finger protein 638)
